# CPC008 A375 6H-ncgc00241726-01-10.0

Organism: Homo sapiens
Source: Enrichr library LINCS L1000 Chem Pert
Set type: genes differentially expressed after treatment with a drug or compound
Resource: https://clue.io/

Up-regulated or higher (22):
ATP2B1, AURKA, CACNG4, CACNG5, CCHCR1, CDH15, DEGS1, FN1, GPR176, HEATR1, ILK, IQGAP1, LSM14A, MAP2K7, MAPKBP1, NQO2, RAD50, RENBP, SCRN1, SRCAP, ZNF148, ZNF16

Down-regulated or lower (22):
- ABCC6 (ATP binding cassette subfamily C member 6)
- AKAP13 (A-kinase anchoring protein 13)
- ALG12 (ALG12 alpha-1,6-mannosyltransferase)
- API5 (apoptosis inhibitor 5)
- ATF7IP (activating transcription factor 7 interacting protein)
- CDC27 (cell division cycle 27)
- COPS8 (COP9 signalosome subunit 8)
- CYB5R4 (cytochrome b5 reductase 4)
- DBH (dopamine beta-hydroxylase)
- DHRS2 (dehydrogenase/reductase 2)
- DPYD (dihydropyrimidine dehydrogenase)
- DSCR4 (Down syndrome critical region 4)
- EIF3M (eukaryotic translation initiation factor 3 subunit M)
- FBXO9 (F-box protein 9)
- FSHB (follicle stimulating hormone subunit beta)
- HBB (hemoglobin subunit beta)
- IFRD1 (interferon related developmental regulator 1)
- ITPR1 (inositol 1,4,5-trisphosphate receptor type 1)
- NRIP3 (nuclear receptor interacting protein 3)
- PDE4DIP (phosphodiesterase 4D interacting protein)
- TCP11L1 (t-complex 11 like 1)
- YME1L1 (YME1 like 1 ATPase)
